Organism: Homo sapiens
Source: Enrichr library LINCS L1000 Chem Pert
Set type: genes differentially expressed after treatment with a drug or compound
Resource: https://clue.io/

Up-regulated or higher (28):
- SELENOW (selenoprotein W)
- HSPA6 (heat shock protein family A (Hsp70) member 6)
- ADAM10 (ADAM metallopeptidase domain 10)
- MTSS1 (MTSS I-BAR domain containing 1)
- HSPA8 (heat shock protein family A (Hsp70) member 8)
- RGS2 (regulator of G protein signaling 2)
- CTSE (cathepsin E)
- TNFSF10 (TNF superfamily member 10)
- RPS4Y1 (ribosomal protein S4 Y-linked 1)
- HSPB1 (heat shock protein family B (small) member 1)
- TARBP1 (tRNA guanosine 2 -O-methyltransferase TARBP1)
- DNAJB1 (DnaJ heat shock protein family (Hsp40) member B1)
- ADD3 (adducin 3)
- SPP1 (secreted phosphoprotein 1)
- DEFB1 (defensin beta 1)
- HSPA1A (heat shock protein family A (Hsp70) member 1A)
- ANXA2 (annexin A2)
- CFB (complement factor B)
- HSPH1 (heat shock protein family H (Hsp110) member 1)
- TXNIP (thioredoxin interacting protein)
- DEPP1 (DEPP autophagy regulator 1)
- ALDH1A1 (aldehyde dehydrogenase 1 family member A1)
- CXCL5 (C-X-C motif chemokine ligand 5)
- BAG3 (BAG cochaperone 3)
- FABP5 (fatty acid binding protein 5)
- ICAM2 (intercellular adhesion molecule 2)
- CRIP1 (cysteine rich protein 1)
- SLC25A14 (solute carrier family 25 member 14)

Down-regulated or lower (42):
- ALCAM (activated leukocyte cell adhesion molecule)
- AREG (amphiregulin)
- CAMK2N1 (calcium/calmodulin dependent protein kinase II inhibitor 1)
- CD47 (CD47 molecule)
- CD52 (CD52 molecule)
- CLIC3 (CLIC family member 3)
- CYP1B1 (cytochrome P450 family 1 subfamily B member 1)
- DNAJC15 (DnaJ heat shock protein family (Hsp40) member C15)
- DUSP6 (dual specificity phosphatase 6)
- EGR2 (early growth response 2)
- ENPP1 (ectonucleotide pyrophosphatase/phosphodiesterase 1)
- EPHA3 (EPH receptor A3)
- EREG (epiregulin)
- FHL1 (four and a half LIM domains 1)
- FNBP1 (formin binding protein 1)
- GLIPR1 (GLI pathogenesis related 1)
- GRB14 (growth factor receptor bound protein 14)
- HACD1 (3-hydroxyacyl-CoA dehydratase 1)
- HMGCS2 (3-hydroxy-3-methylglutaryl-CoA synthase 2)
- HOPX (HOP homeobox)
- IER3 (immediate early response 3)
- LAMP3 (lysosome associated membrane protein 3)
- LIF (LIF interleukin 6 family cytokine)
- MARCKSL1 (MARCKS like 1)
- MN1 (MN1 proto-oncogene, transcriptional regulator)
- MREG (melanoregulin)
- PHLDA1 (pleckstrin homology like domain family A member 1)
- PID1 (phosphotyrosine interaction domain containing 1)
- PLAGL1 (PLAG1 like zinc finger 1)
- PLPP3 (phospholipid phosphatase 3)
- PRKCH (protein kinase C eta)
- RFTN1 (raftlin, lipid raft linker 1)
- RGS13 (regulator of G protein signaling 13)
- SELL (selectin L)
- SH3BGRL (SH3 domain binding glutamate rich protein like)
- SLC38A1 (solute carrier family 38 member 1)
- SORL1 (sortilin related receptor 1)
- SPINK2 (serine peptidase inhibitor Kazal type 2)
- SRPX (sushi repeat containing protein X-linked)
- TFRC (transferrin receptor)
- TIPARP (TCDD inducible poly(ADP-ribose) polymerase)
- TMEM158 (transmembrane protein 158)

Set: LJP005 MDAMB231 3H-NVP-AUY922-0.12
